Gene set: Phenytoin (sodium)_NCI-H596
Species: Homo sapiens
Database: Harmonizome dataset Tahoe Therapeutics Tahoe 100M Perturbation Atlas
Description: Phenytoin (sodium) perturbation in NCI-H596 cell line (Tahoe Therapeutics)
Set type: drug perturbation
Association: gene-drug perturbation associations by differential expression of gene following drug perturbation
Measurement: gene expression by RNA-seq

Increased expression (94):
- IGFBP3 (insulin like growth factor binding protein 3)
- RUNX1 (RUNX family transcription factor 1)
- CXCL8 (C-X-C motif chemokine ligand 8)
- NAMPT (nicotinamide phosphoribosyltransferase)
- NAV2 (neuron navigator 2)
- GPC6 (glypican 6)
- UBR5 (ubiquitin protein ligase E3 component n-recognin 5)
- TRIO (trio Rho guanine nucleotide exchange factor)
- FMNL2 (formin like 2)
- GRB10 (growth factor receptor bound protein 10)
- FAM13A (family with sequence similarity 13 member A)
- MYOF (myoferlin)
- CHD1 (chromodomain helicase DNA binding protein 1)
- S100A6 (S100 calcium binding protein A6)
- SLC38A1 (solute carrier family 38 member 1)
- GBE1 (1,4-alpha-glucan branching enzyme 1)
- ANKRD11 (ankyrin repeat domain 11)
- LDHA (lactate dehydrogenase A)
- FHIP1A (FHF complex subunit HOOK interacting protein 1A)
- RERE (arginine-glutamic acid dipeptide repeats)
- FN1 (fibronectin 1)
- JARID2 (jumonji and AT-rich interaction domain containing 2)
- RPL31 (ribosomal protein L31)
- MMAB (metabolism of cobalamin associated B)
- LSM14A (LSM14A mRNA processing body assembly factor)
- KMT2C (lysine methyltransferase 2C)
- SRPK2 (SRSF protein kinase 2)
- AGAP1 (ArfGAP with GTPase domain, ankyrin repeat and PH domain 1)
- PPFIBP1 (PPFIB scaffold protein 1)
- ZFAND3 (zinc finger AN1-type containing 3)
- CCNY (cyclin Y)
- LOC112694756 (uncharaterized LOC112694756)
- RPS21 (ribosomal protein S21)
- KMT2E (lysine methyltransferase 2E (inactive))
- P4HA1 (prolyl 4-hydroxylase subunit alpha 1)
- LRBA (LPS responsive beige-like anchor protein)
- ELL2 (elongation factor for RNA polymerase II 2)
- RPS13 (ribosomal protein S13)
- PITPNC1 (phosphatidylinositol transfer protein cytoplasmic 1)
- STAT1 (signal transducer and activator of transcription 1)
- EEF2 (eukaryotic translation elongation factor 2)
- NCAM1 (neural cell adhesion molecule 1)
- AKAP13 (A-kinase anchoring protein 13)
- AKAP12 (A-kinase anchoring protein 12)
- SOD2 (superoxide dismutase 2)
- ROCK1 (Rho associated coiled-coil containing protein kinase 1)
- BIRC6 (baculoviral IAP repeat containing 6)
- IGF2BP3 (insulin like growth factor 2 mRNA binding protein 3)
- FNDC3B (fibronectin type III domain containing 3B)
- EXOC6B (exocyst complex component 6B)
- RAP1B (RAP1B, member of RAS oncogene family)
- CEP350 (centrosomal protein 350)
- PGK1 (phosphoglycerate kinase 1)
- RPS8 (ribosomal protein S8)
- NF1 (neurofibromin 1)
- MAP2K1 (mitogen-activated protein kinase kinase 1)
- ROBO1 (roundabout guidance receptor 1)
- TAF1D (TATA-box binding protein associated factor, RNA polymerase I subunit D)
- CRADD (CARD and death domain containing adaptor protein)
- IMMP2L (inner mitochondrial membrane peptidase subunit 2)
- EFNA5 (ephrin A5)
- LRRFIP1 (LRR binding FLII interacting protein 1)
- ITGA2 (integrin subunit alpha 2)
- PDE4D (phosphodiesterase 4D)
- MEMO1 (mediator of cell motility 1)
- ATP13A3 (ATPase 13A3)
- NKD1 (NKD inhibitor of Wnt signaling pathway 1)
- RB1CC1 (RB1 inducible coiled-coil 1)
- COL5A2 (collagen type V alpha 2 chain)
- NDRG1 (N-myc downstream regulated 1)
- METTL15 (methyltransferase 15, mitochondrial 12S rRNA N4-cytidine)
- GLS2 (glutaminase 2)
- RPS16 (ribosomal protein S16)
- EPB41L3 (erythrocyte membrane protein band 4.1 like 3)
- RPL35A (ribosomal protein L35a)
- RPL37A (ribosomal protein L37a)
- PTK2 (protein tyrosine kinase 2)
- COPA (coat protein complex I subunit alpha)
- ATXN1 (ataxin 1)
- CAMTA1 (calmodulin binding transcription activator 1)
- PHIP (PHIP subunit of CUL4-Ring ligase complex)
- FNDC3A (fibronectin type III domain containing 3A)
- RICTOR (RPTOR independent companion of MTOR complex 2)
- FLNB (filamin B)
- SMG1 (SMG1 nonsense mediated mRNA decay associated PI3K related kinase)
- RASSF8 (Ras association domain family member 8)
- RTN4 (reticulon 4)
- RPL23 (ribosomal protein L23)
- CSDE1 (cold shock domain containing E1)
- HOOK2 (hook microtubule tethering protein 2)
- PRRC2B (proline rich coiled-coil 2B)
- CUX1 (cut like homeobox 1)
- RAB7A (RAB7A, member RAS oncogene family)
- SEC31A (SEC31 homolog A, COPII component)

Decreased expression (68):
- HSP90AA1 (heat shock protein 90 alpha family class A member 1)
- TPT1 (tumor protein, translationally-controlled 1)
- TXNIP (thioredoxin interacting protein)
- CALR (calreticulin)
- YWHAZ (tyrosine 3-monooxygenase/tryptophan 5-monooxygenase activation protein zeta)
- DCBLD2 (discoidin, CUB and LCCL domain containing 2)
- EXT1 (exostosin glycosyltransferase 1)
- ITGB1 (integrin subunit beta 1)
- ZNF292 (zinc finger protein 292)
- KIF5B (kinesin family member 5B)
- DSCAM (DS cell adhesion molecule)
- CD55 (CD55 molecule (Cromer blood group))
- LOC102724023 (glutamine amidotransferase class 1 domain containing 3B)
- GAPDH (glyceraldehyde-3-phosphate dehydrogenase)
- SPAG9 (sperm associated antigen 9)
- LAMA4 (laminin subunit alpha 4)
- MORF4L2 (mortality factor 4 like 2)
- MT2A (metallothionein 2A)
- HSP90B1 (heat shock protein 90 beta family member 1)
- UBE2D3 (ubiquitin conjugating enzyme E2 D3)
- HSPA5 (heat shock protein family A (Hsp70) member 5)
- CANX (calnexin)
- HSP90AB1 (heat shock protein 90 alpha family class B member 1)
- HDLBP (high density lipoprotein binding protein)
- ERO1A (endoplasmic reticulum oxidoreductase 1 alpha)
- HNRNPA2B1 (heterogeneous nuclear ribonucleoprotein A2/B1)
- RPL26 (ribosomal protein L26)
- VIM (vimentin)
- TMSB10 (thymosin beta 10)
- TXNRD1 (thioredoxin reductase 1)
- B2M (beta-2-microglobulin)
- VMP1 (vacuole membrane protein 1)
- CNOT2 (CCR4-NOT transcription complex subunit 2)
- RBM25 (RNA binding motif protein 25)
- SLC2A3 (solute carrier family 2 member 3)
- RPS6 (ribosomal protein S6)
- EIF1 (eukaryotic translation initiation factor 1)
- ADAM10 (ADAM metallopeptidase domain 10)
- FTH1 (ferritin heavy chain 1)
- PTMA (prothymosin alpha)
- PRRC2C (proline rich coiled-coil 2C)
- PCBP2 (poly(rC) binding protein 2)
- P4HB (prolyl 4-hydroxylase subunit beta)
- RPLP1 (ribosomal protein lateral stalk subunit P1)
- TAS2R14 (taste 2 receptor member 14)
- RBM39 (RNA binding motif protein 39)
- GOLGA4 (golgin A4)
- FTL (ferritin light chain)
- ZBTB20 (zinc finger and BTB domain containing 20)
- RALGAPA2 (Ral GTPase activating protein catalytic subunit alpha 2)
- PDE10A (phosphodiesterase 10A)
- MED13L (mediator complex subunit 13L)
- CRIM1 (cysteine rich transmembrane BMP regulator 1)
- NCOR1 (nuclear receptor corepressor 1)
- PABPC1 (poly(A) binding protein cytoplasmic 1)
- AP3B1 (adaptor related protein complex 3 subunit beta 1)
- MGAT5 (alpha-1,6-mannosylglycoprotein 6-beta-N-acetylglucosaminyltransferase)
- STC1 (stanniocalcin 1)
- TP53BP1 (tumor protein p53 binding protein 1)
- NCOA3 (nuclear receptor coactivator 3)
- ANXA2 (annexin A2)
- ATRX (ATRX chromatin remodeler)
- NBAS (NBAS subunit of NRZ tethering complex)
- HSPD1 (heat shock protein family D (Hsp60) member 1)
- JMJD1C (jumonji domain containing 1C)
- PUM1 (pumilio RNA binding family member 1)
- ASPH (aspartate beta-hydroxylase)
- MAN2A1 (mannosidase alpha class 2A member 1)
